Organism: Homo sapiens
Source: Harmonizome dataset LINCS L1000 CMAP CRISPR Knockout Consensus Signatures
Set type: gene perturbation
Association: gene-gene associations by differential expression of gene A following perturbation of gene B
Measurement: gene expression by L1000 assay

Increased expression (249):
NFATC3, TFF1, DLK1, CXCL12, XIC, PRAME, TCN1, SPINK1, C1R, GZMA, SFRP1, AQP3, TGM2, C1S, KLF2, TSPAN8, PTCH1, MYBPC1, TARP, PRKCA, PDZK1IP1, GATM, TACSTD2, S100P, AGR2,
GUCY2C, SYNM, RCAN1, TMEM45A, GABRP, HPGD, HLA-DRB1, CXCL5, MSL1, GOLM1, FLNA, NR2F2, PSCA, MYBL1, PLEKHA5, COQ8A, CDC25B, USP18, FGB, PNMA2, ACTA1, H1-0, MUC5AC, HERC5, IFITM1,
CXCL1, MAGEA3, AOX1, CSGALNACT1, CXCL8, BTN3A2, ITK, PROM1, EPCAM, MSX1, AKR1B10, BST2, TFF3, PPM1H, CYP1B1, DKK1, S100A7, MMP7, RNF167, LY6E, CFI, IGFBP4, GSTA1, IFI44, LY75,
ANXA10, INAVA, CD81, LY6D, TTN, TRIM14, AKAP7, TGFBR3, ABCC3, LAMP1, SRC, SPAG16, ESRP2, C7, PLA1A, LGALS3BP, DES, IFI27, NKG7, TM9SF3, PAPSS2, HOXA5, ERAP2, TPBG, TMED9,
KLHL41, STUB1, COG7, PLAT, HERC6, AZGP1, MAGEA12, ENO3, GPR171, RARRES1, MAMLD1, KDM3A, TNNC2, CHST11, ASAP1, GZMH, TNFSF10, CCL5, MYL2, DNAJC7, SOBP, TIMM17B, WNT5A, PPFIBP2, STK10,
MYL1, IFI44L, KRT81, OAS1, WASHC4, FGF13, OASL, TCAP, C1orf115, RAB13, GRB14, VLDLR, PODXL, VNN1, PCNT, TCTA, HIP1R, TMEM255A, MYO1C, A2M, GATD3, HOOK2, TNNC1, WEE1, AADAC,
SYNE2, ECHDC2, RRM2, MYH2, ARGLU1, AP2A2, AKAP12, PRKDC, MLEC, LGALS4, DIRAS3, IFI35, SLC22A5, TMC5, KLRK1, CADPS2, ALDOB, C2CD5, TLE4, SERPINB4, GPD1L, PRUNE2, SERPINA1, FGG, CNTN1,
CTSC, C2CD2, IRS2, GOLGA8A, PSMB8, CYP3A5, MLXIP, SLC4A4, SKAP1, ID4, IKBKE, FKBP10, CHRDL1, SLC38A10, GPM6B, IFI16, HEY2, ACP6, CALML5, MLPH, LONP2, UBE2G2, CD74, TNNI2, FUS,
DHRS11, SP110, NELL1, MCL1, SORBS2, ISG15, SERPINB3, SLF2, CDC14B, BABAM2, ALCAM, ALDH1A3, POF1B, MAPK13, COL6A2, CDH2, COL4A3, GNA11, BIRC3, CAPN3, HDAC1, PDGFRA, CASP2, IMPDH2, SORBS1,
CST7, CCNA2, WDR6, PIK3C2B, AMMECR1, CKM, DDB2, MYOT, ADGRL2, MTHFD1, STEAP1, AKAP1, SLC67A1, FHL1, CDK5RAP3, FKBP11, ALDH6A1, PBX1, EIF2S3, HDAC6, ARHGAP6, LINC00623, HMGCS2, ADCY3

Decreased expression (249):
RGCC NOTCH1 CD9 MIR22HG COMP CKS2 SFRP4 CXCL9 SLC38A1 ADIRF FTH1 TIMP3 SERPINF1 ST18 HPGDS FST DNM1L VSNL1 LTBP2 TIMM22 AKR1C2 HEBP2 CLU HERPUD1 AKR1C1
ZBED2 LPAR1 NINJ2 SNAP25 CTSZ COL11A1 MAP7 CD55 ENPP1 YME1L1 TXN PSMA6 PLEKHF2 NUPR1 AKR1C3 PELI1 SH3TC1 ACKR3 CNIH4 BEX4 CHI3L1 CADM1 EFHD1 RAP1GDS1 PTHLH
KDM5D BCAT2 SH3BP4 ELN CAPG ERBB4 MAPK6 PDCD10 ITM2A NQO2 CA4 SMYD3 FGL2 CCNG2 CCDC92 MB RFTN1 MDFIC CD37 SLC7A11 ZNF415 RGS10 KIF1A APOC1 COL10A1
ANGPT1 GAL EIF1AY STMN2 DEPP1 NXN INHBA PHLDA2 CHMP2B SPTSSA MED28 BSG DHDDS ZNF22 ACOT13 ADAM9 SC5D FKBP1B CTNND1 STAM ITGAE FOLR1 NEDD9 BPGM WSB1
MTERF3 CHMP6 TPSAB1 SYNDIG1 RAB32 OLFML2A DCTN6 AHR HOXD1 UCHL1 LST1 RIT1 HMGB3 RAD21 GLUL GAS6 EVI2A CD7 TM4SF1 BTG3 SPRED2 SLC31A2 DACH1 AUTS2 DDX3Y
RPS4Y1 LAMTOR3 SFTPB OXA1L F2RL1 TFRC TMEM14B ZEB1 H2AZ2 PPP1R14B CXCL10 HIGD1A NRG1 DEF8 LYRM4 CXCL13 JAM3 INSL3 HMGB1 RBX1 EIF1B AURKB USP3 TGFB3 SAMSN1
SLC25A46 SMAD7 NREP ANOS1 RSL24D1 MCUR1 FBN2 MRPL48 PELO EAPP BID PCNA CEBPG ST6GALNAC2 IL6R SV2B ACAT2 GSTO1 NEK3 FOXD1 MAPT SUGCT CPB1 PCSK2 YPEL5
AP3S1 LRRC15 PFDN4 ACOT9 MLLT3 ELOVL5 BICD2 CILP LMO3 AREG CD300A TFDP2 WTAP HS3ST2 KLF10 MICAL2 CREM CLEC3B TXNL1 MS4A12 ATF3 GADD45G CHIC2 GPR183 SLC14A1
MED20 CCDC59 CST6 ELOC SCGB2A2 IVNS1ABP PSMA4 DESI1 DFFA PKM BRINP1 JCAD CD177 S100A2 AHNAK2 CGRRF1 ZNF586 PSMF1 LOX TRIM13 OXSR1 KLK5 WASF1 HBD PRKCI
DUSP14 NTM ACBD3 SUSD6 SNRPB CCNB2 MOSPD1 CDC42EP3 NACAD WFDC2 AXL OSER1 ZNRD2 VAMP4 CTSK BTG2 BTK IDH3A ATP2B2 TAF9 CA2 CCNC FN1 PCLAF

Set: KDM1A
lysine (K)-specific demethylase 1A. This gene encodes a nuclear protein containing a SWIRM domain, a FAD-binding motif, and an amine oxidase domain. This protein is a component of several histone deacetylase complexes, though it silences genes by functioning as a histone demethylase. Alternative splicing results in multiple transcript variants. [provided by RefSeq, Apr 2009] (NCBI Entrez Gene Database, 23028)
Link: https://ncbi.nlm.nih.gov/gene/23028
